# FBXL16

Organism: Homo sapiens
Source: CM4AI KOLF21J CRISPRi Gene Perturbation Atlas, Harmonizome

Up-regulated genes (251):
LRRC75B, SEPTIN14, FAM187B, AGBL3, EXTL1, CIROZ, ZC3H12D, SERPINA11, ST3GAL5, MINDY4B, OR51B5, ATP13A4, C5AR2, BEAN1, GRIN1, MARCHF6, LIMS3, RNF141, TESMIN, CCR9, H2AC11, OASL, SPACA3, CERS2, SRM,
OLAH, SH2D1B, FGFR4, ARAP3, PRSS54, BORA, S100A5, CSAG2, ZCCHC3, DENND6B, WDR93, VWC2L, NUP62CL, ERP27, TEKT5, TSPAN1, MARS1, NPPB, CPA5, MGAT4D, GLUD2, ANKRD34A, RGCC, MTMR11, NLRP6,
SCRN1, IQSEC1, PALMD, ALDH3B1, SLC6A13, ECM1, AGBL4, OTOGL, GPR151, GAS2L2, OPRD1, CELF3, CES5A, BNIP5, DNAAF6, FZD1, OR14K1, FBP1, PLCH2, MIA, GPX6, UROC1, RNASEH2A, KCNH3, PABIR3,
GABRA4, VEZT, PDE9A, OR51I2, LGALS2, NHLH1, RSPO3, TMEFF1, FBXW9, SH3GL2, GABPB2, OR7C1, GPM6B, ZPLD1, TIE1, IZUMO3, CELA1, PCDHA2, GDF7, AKR1E2, GPR68, RTL9, NPR3, FAM90A11, FSD1L,
KDM4E, OXGR1, SMYD1, CLDN16, SPINK14, LTB, MAP1LC3C, HTD2, MAP3K19, XCL2, IRAG2, ELAVL2, PARP3, OPRL1, IRF6, CREBZF, MRAP, ZCCHC4, C8orf89, EQTN, CFP, ARGFX, GBP2, DYNLT4, UGT2A1,
SLC7A9, STING1, ZNF268, ANKIB1, REEP1, PF4, H4C12, C4BPB, THAP3, GNA15, PLGLB1, HRG, LCA5, GDF10, IL1R1, ROBO4, MAGEB3, IFITM5, GPR52, SLCO5A1, ARX, METTL22, R3HDML, NR0B1, FIMP1,
TMEM121, ASCL1, DSC1, RASSF8, DNASE2B, KLHDC10, EGFLAM, TMEM106A, GCNT3, PEAR1, CFAP47, DIPK2B, MS4A8, MPP4, POTEI, NMUR1, CNTNAP4, GFRA3, CBLN3, SAFB, ASIC4, PTGIR, ACR, LOC107986837, MYO16,
ROPN1B, MS4A6E, BDKRB1, PHOSPHO1, GLYATL1B, MDFIC2, PASD1, KCNA7, CD177, C9, MAMLD1, ATG2A, MMP20, C6orf52, ERVW-1, NEUROD2, TRIM13, GRIK5, PCDHA7, TRPM8, UBR2, CRB1, NXPH3, MATN4, PNLIPRP2,
RGPD4, GOLGA6A, ZNF534, DCDC1, CT55, CCDC9B, PNMA8A, TULP3, HFM1, EXO1, SLC22A24, AKAP3, BSND, LY6G6C, TEX11, FNDC9, CBLB, TRPV5, CDC42, PRSS21, DHFR2, TBC1D26, TOMM20, H4C15, ASAP3,
OR1L6, NUDT18, RHCG, HEMGN, HSD17B1, IL40, EPG5, SMC3, OR9A4, TRIM34, SLC25A41, NHS, DCAF4L1, MCF2L, MCCD1, EBI3, VTI1A, C1orf141, TRIM72, KCNK3, CD8A, GNB1L, PTP4A1, CHRDL2, SYNGR4,
VWA3A
